Set: LJP006 BT20 3H-alvocidib-10
Species: Homo sapiens
Database: Enrichr library LINCS L1000 Chem Pert
Set type: genes differentially expressed after treatment with a drug or compound
Resource: https://clue.io/

Up-regulated or higher (38):
- BLMH (bleomycin hydrolase)
- BTN3A2 (butyrophilin subfamily 3 member A2)
- C4BPA (complement component 4 binding protein alpha)
- CELF2 (CUGBP Elav-like family member 2)
- CLEC2B (C-type lectin domain family 2 member B)
- COL6A1 (collagen type VI alpha 1 chain)
- CP (ceruloplasmin)
- ENO1 (enolase 1)
- FGG (fibrinogen gamma chain)
- FOLR1 (folate receptor alpha)
- GPM6A (glycoprotein M6A)
- GSTA4 (glutathione S-transferase alpha 4)
- HDGFL3 (HDGF like 3)
- IFITM2 (interferon induced transmembrane protein 2)
- IFITM3 (interferon induced transmembrane protein 3)
- IGFBP2 (insulin like growth factor binding protein 2)
- IGHM (immunoglobulin heavy constant mu)
- INPP5F (inositol polyphosphate-5-phosphatase F)
- ITPR1 (inositol 1,4,5-trisphosphate receptor type 1)
- LBH (LBH regulator of Wnt signaling pathway)
- LOC100505650
- MAN1A1 (mannosidase alpha class 1A member 1)
- NES (nestin)
- NREP (neuronal regeneration related protein)
- NT5DC2 (5'-nucleotidase domain containing 2)
- P2RY14 (purinergic receptor P2Y14)
- POSTN (periostin)
- PTP4A3 (protein tyrosine phosphatase 4A3)
- SFTPA2 (surfactant protein A2)
- SFTPB (surfactant protein B)
- SKIC8 (SKI8 subunit of superkiller complex)
- TBXA2R (thromboxane A2 receptor)
- THBS2 (thrombospondin 2)
- TMEM45A (transmembrane protein 45A)
- TMEM47 (transmembrane protein 47)
- TPM2 (tropomyosin 2)
- TUSC3 (tumor suppressor candidate 3)
- WFDC2 (WAP four-disulfide core domain 2)

Down-regulated or lower (40):
- LGALS3 (galectin 3)
- CRYBG1 (crystallin beta-gamma domain containing 1)
- UPP1 (uridine phosphorylase 1)
- SATB2 (SATB homeobox 2)
- FZD5 (frizzled class receptor 5)
- CXCR4 (C-X-C motif chemokine receptor 4)
- AREG (amphiregulin)
- DNAJB1 (DnaJ heat shock protein family (Hsp40) member B1)
- JAG1 (jagged canonical Notch ligand 1)
- IER3 (immediate early response 3)
- MAFF (MAF bZIP transcription factor F)
- PTX3 (pentraxin 3)
- DKK1 (dickkopf Wnt signaling pathway inhibitor 1)
- ARL4C (ARF like GTPase 4C)
- PER2 (period circadian regulator 2)
- AURKA (aurora kinase A)
- RGS1 (regulator of G protein signaling 1)
- TOB1 (transducer of ERBB2, 1)
- SGK1 (serum/glucocorticoid regulated kinase 1)
- TLE1 (TLE family member 1, transcriptional corepressor)
- BAMBI (BMP and activin membrane bound inhibitor)
- PTPRK (protein tyrosine phosphatase receptor type K)
- NFKBIA (NFKB inhibitor alpha)
- IARS2 (isoleucyl-tRNA synthetase 2, mitochondrial)
- SOX9 (SRY-box transcription factor 9)
- MAT2A (methionine adenosyltransferase 2A)
- RAE1 (ribonucleic acid export 1)
- EIF5 (eukaryotic translation initiation factor 5)
- MAFB (MAF bZIP transcription factor B)
- DUSP4 (dual specificity phosphatase 4)
- PHLDA1 (pleckstrin homology like domain family A member 1)
- MIR22HG (MIR22 host gene)
- MCL1 (MCL1 apoptosis regulator, BCL2 family member)
- ZFP36L2 (ZFP36 like 2 zinc finger CCCH-type)
- TIPARP (TCDD inducible poly(ADP-ribose) polymerase)
- CAST (calpastatin)
- AHR (aryl hydrocarbon receptor)
- IER5 (immediate early response 5)
- HES1 (hes family bHLH transcription factor 1)
- TOX3 (TOX high mobility group box family member 3)
